Organism: Homo sapiens
Source: Harmonizome dataset NIBR DRUG-seq U2OS MoA Box Gene Expression Profiles
Set type: drug perturbation
Association: gene-drug perturbation associations by differential expression of gene following drug perturbation
Measurement: gene expression by RNA-seq

Increased expression (13):
TIMM8B, NME1-NME2, MUC2, EIF3H, BOLA2B, TMEM258, RPLP2, UQCR10, TMSB10, GNAS, TNNT1, HPX, RPS15

Decreased expression (3):
PDGFA SLC7A11 GPR39

Set: BE-37-ZF44_1uM
Dose=1uM, (1S,2S)-2-({5-[(5-Chloro-2,4-difluorophenyl)(2-fluoro-2-methylpropyl)amino]-3-methoxypyrazin-2-yl}carbonyl)cyclopropanecarboxylic acid targeting LTC4S (Novartis, 122670110)
Link: https://pubchem.ncbi.nlm.nih.gov/compound/122670110
